Organism: Homo sapiens
Source: Harmonizome dataset CMAP Signatures of Differentially Expressed Genes for Small Molecules
Set type: small molecule perturbation
Association: gene-small molecule associations by differential expression of gene following small molecule perturbation
Measurement: gene expression by microarray

Increased expression (100):
- TNFRSF25 (TNF receptor superfamily member 25)
- PDE4DIP (phosphodiesterase 4D interacting protein)
- LPL (lipoprotein lipase)
- NR6A1 (nuclear receptor subfamily 6 group A member 1)
- PAM (peptidylglycine alpha-amidating monooxygenase)
- SH2D3A (SH2 domain containing 3A)
- GUCY2D (guanylate cyclase 2D, retinal)
- NR4A2 (nuclear receptor subfamily 4 group A member 2)
- AMPD1 (adenosine monophosphate deaminase 1)
- HS6ST1 (heparan sulfate 6-O-sulfotransferase 1)
- RUNX1 (RUNX family transcription factor 1)
- HOXB2 (homeobox B2)
- OAS1 (2'-5'-oligoadenylate synthetase 1)
- TP63 (tumor protein p63)
- ZEB1 (zinc finger E-box binding homeobox 1)
- CD52 (CD52 molecule)
- C3AR1 (complement C3a receptor 1)
- TENT5C (terminal nucleotidyltransferase 5C)
- IKZF1 (IKAROS family zinc finger 1)
- ARHGAP4 (Rho GTPase activating protein 4)
- USP2 (ubiquitin specific peptidase 2)
- CXCR2 (C-X-C motif chemokine receptor 2)
- CD82 (CD82 molecule)
- BARX2 (BARX homeobox 2)
- ADAM22 (ADAM metallopeptidase domain 22)
- MAFF (MAF bZIP transcription factor F)
- GLRX (glutaredoxin)
- PML (PML nuclear body scaffold)
- ITGA7 (integrin subunit alpha 7)
- PLK3 (polo like kinase 3)
- BCL6 (BCL6 transcription repressor)
- MVB12B (multivesicular body subunit 12B)
- SLC24A1 (solute carrier family 24 member 1)
- BCL2 (BCL2 apoptosis regulator)
- CA5B (carbonic anhydrase 5B)
- MFAP3L (microfibril associated protein 3 like)
- MAU2 (MAU2 sister chromatid cohesion factor)
- SLC35G2 (solute carrier family 35 member G2)
- RAPGEF5 (Rap guanine nucleotide exchange factor 5)
- PIK3CD (phosphatidylinositol-4,5-bisphosphate 3-kinase catalytic subunit delta)
- ZIM2 (zinc finger imprinted 2)
- TRIM22 (tripartite motif containing 22)
- CLCA2 (chloride channel accessory 2)
- OGFR (opioid growth factor receptor)
- C22orf46P (chromosome 22 open reading frame 46, pseudogene)
- ERP44 (endoplasmic reticulum protein 44)
- RHBG (Rh family B glycoprotein)
- ITGB5 (integrin subunit beta 5)
- KRT17 (keratin 17)
- ZNF446 (zinc finger protein 446)
- GNRHR (gonadotropin releasing hormone receptor)
- FXYD2 (FXYD domain containing ion transport regulator 2)
- GABRA2 (gamma-aminobutyric acid type A receptor subunit alpha2)
- NALF1 (NALCN channel auxiliary factor 1)
- FBXO42 (F-box protein 42)
- CTNS (cystinosin, lysosomal cystine transporter)
- SCAND2P (SCAN domain containing 2 pseudogene)
- KRT19P2 (keratin 19 pseudogene 2)
- UBE3A (ubiquitin protein ligase E3A)
- HYAL1 (hyaluronidase 1)
- TBC1D22A (TBC1 domain family member 22A)
- EFEMP2 (EGF-like fibulin extracellular matrix protein 2)
- SLC35E2A (solute carrier family 35 member E2A (pseudogene))
- PLCD1 (phospholipase C delta 1)
- ZER1 (zyg-11 related cell cycle regulator)
- BAIAP3 (BAI1 associated protein 3)
- LOC100294391
- HFE (homeostatic iron regulator)
- ARSL (arylsulfatase L)
- SOCS3 (suppressor of cytokine signaling 3)
- RPL10 (ribosomal protein L10)
- GNA15 (G protein subunit alpha 15)
- MDM2 (MDM2 proto-oncogene)
- IDI2-AS1 (IDI2 antisense RNA 1)
- PON3 (paraoxonase 3)
- HBB (hemoglobin subunit beta)
- IRS2 (insulin receptor substrate 2)
- NHERF2 (NHERF family PDZ scaffold protein 2)
- AKAP8L (A-kinase anchoring protein 8 like)
- OR2H2 (olfactory receptor family 2 subfamily H member 2)
- WIPI2 (WD repeat domain, phosphoinositide interacting 2)
- SRF (serum response factor)
- IFIT1 (interferon induced protein with tetratricopeptide repeats 1)
- GSTT4 (glutathione S-transferase theta 4)
- NFKBIL1 (NFKB inhibitor like 1)
- PIK3IP1 (phosphoinositide-3-kinase interacting protein 1)
- CLCN4 (Cl-/H+ antiporter 4)
- PCDHB12 (protocadherin beta 12)
- APOC1 (apolipoprotein C1)
- FZR1 (fizzy and cell division cycle 20 related 1)
- CCL19 (C-C motif chemokine ligand 19)
- ICA1 (islet cell autoantigen 1)
- CALML5 (calmodulin like 5)
- PAX2 (paired box 2)
- PPP1R7 (protein phosphatase 1 regulatory subunit 7)
- MSI1 (musashi RNA binding protein 1)
- PLA2G3 (phospholipase A2 group III)
- PRB1 (proline rich protein BstNI subfamily 1)
- RSPH14 (radial spoke head 14 homolog)
- C1QB (complement C1q B chain)

Decreased expression (99):
ABHD18, ABHD4, ACAD10, ALPK1, ANXA2P3, ARHGEF17, ASPHD1, ATP6V1G2, B9D2, BHLHE41, BTBD8, C14orf93, CA5BP1, CAMK1, CLCN6, CNNM1, COPZ2, CTAGE9, CUZD1, CYP2B7P, DGAT1, DNAJA3, DNAJC24, DNM1, FBXO31,
FJX1, FKBP14, FLCN, FOXO3, FSTL3, GABRB2, GALNT12, GINS4, GK3, GNG3, GTF2A1, GTF2H3, GUSBP3, H1-3, HMOX1, HOXC8, KATNIP, KDM8, KIAA0319L, KLHL25, LIN7A, LRCH3, MICALL2, MTCH1, NES,
NEUROD4, NME6, NOCT, NOL12, NOS1AP, NOTCH1, OR12D2, OR1D2, PCOTH, PLEKHA6, PLXNA3, POTEKP, PRRG4, PRSS53, PTPRU, RAB30, RAB36, RAD54L2, RALGPS2, RCAN3, RIPK1, SAV1, SAYSD1, SCAND1, SLC35C1,
SNAP29, SPINK5, STAG3L1, STX17, SUZ12P1, TAOK1, TET3, THRAP3, TLR5, TM7SF3, TNFSF18, TUBA3C, TUT1, UBQLN4, VIPR1, VPS50, XRCC2, YY2, ZBTB33, ZFHX3, ZMAT5, ZNF652, ZNF747, ZNF862

Gene set: guanfacine-5256
